BRD-K03449891_foretinib_HEPG2_24_h_1.11_um
Homo sapiens, Harmonizome dataset LINCS L1000 CMAP Signatures of Differentially Expressed Genes for Small Molecules

Set type: small molecule perturbation
Association: gene-small molecule associations by differential expression of gene following small molecule perturbation
Measurement: gene expression by L1000 assay

Increased expression (41):
- MME (membrane metalloendopeptidase)
- STAB1 (stabilin 1)
- ABAT (4-aminobutyrate aminotransferase)
- CD47 (CD47 molecule)
- LEPROT (leptin receptor overlapping transcript)
- MVP (major vault protein)
- CD36 (CD36 molecule (CD36 blood group))
- H2AC6 (H2A clustered histone 6)
- ZIC1 (Zic family zinc finger 1)
- ANXA11 (annexin A11)
- MMP7 (matrix metallopeptidase 7)
- KLF6 (KLF transcription factor 6)
- MAN2A1 (mannosidase alpha class 2A member 1)
- SLC7A11 (solute carrier family 7 member 11)
- ERBB3 (erb-b2 receptor tyrosine kinase 3)
- MARCKS (myristoylated alanine rich protein kinase C substrate)
- RCN1 (reticulocalbin 1)
- TFPI (tissue factor pathway inhibitor)
- LGALS3BP (galectin 3 binding protein)
- CARS1 (cysteinyl-tRNA synthetase 1)
- LY96 (lymphocyte antigen 96)
- NAV2 (neuron navigator 2)
- INPP4B (inositol polyphosphate-4-phosphatase type II B)
- IGF1R (insulin like growth factor 1 receptor)
- TM4SF1 (transmembrane 4 L six family member 1)
- BBX (BBX high mobility group box domain containing)
- ACSL5 (acyl-CoA synthetase long chain family member 5)
- 1060P11.3
- KRT23 (keratin 23)
- LCN2 (lipocalin 2)
- PHACTR2 (phosphatase and actin regulator 2)
- CFTR (CF transmembrane conductance regulator)
- IGKC (immunoglobulin kappa constant)
- TCF4 (transcription factor 4)
- KIAA0753 (KIAA0753)
- DAPK1 (death associated protein kinase 1)
- DDAH1 (dimethylarginine dimethylaminohydrolase 1)
- GPX2 (glutathione peroxidase 2)
- LAMP2 (lysosome associated membrane protein 2)
- PSAT1 (phosphoserine aminotransferase 1)
- EGFR (epidermal growth factor receptor)

Decreased expression (41):
- SYNM (synemin)
- UBE2S (ubiquitin conjugating enzyme E2 S)
- MCM2 (minichromosome maintenance complex component 2)
- H2AX (H2A.X variant histone)
- ZWINT (ZW10 interacting kinetochore protein)
- TPBG (trophoblast glycoprotein)
- CD200 (CD200 molecule)
- FEN1 (flap structure-specific endonuclease 1)
- CXCL12 (C-X-C motif chemokine ligand 12)
- MAGEB2 (MAGE family member B2)
- MAOB (monoamine oxidase B)
- KRT19 (keratin 19)
- CDC20 (cell division cycle 20)
- SFRP1 (secreted frizzled related protein 1)
- CA2 (carbonic anhydrase 2)
- H2BC8 (H2B clustered histone 8)
- ACTG2 (actin gamma 2, smooth muscle)
- ESPL1 (extra spindle pole bodies like 1, separase)
- PBK (PDZ binding kinase)
- RACGAP1 (Rac GTPase activating protein 1)
- EFEMP1 (EGF-like fibulin extracellular matrix protein 1)
- GINS2 (GINS complex subunit 2)
- CCNF (cyclin F)
- RFC5 (replication factor C subunit 5)
- CCNE2 (cyclin E2)
- MSLN (mesothelin)
- CDC42EP3 (CDC42 effector protein 3)
- CEBPA (CCAAT enhancer binding protein alpha)
- GINS1 (GINS complex subunit 1)
- CSTA (cystatin A)
- ODC1 (ornithine decarboxylase 1)
- GNAS (GNAS complex locus)
- CSRP2 (cysteine and glycine rich protein 2)
- PRC1 (protein regulator of cytokinesis 1)
- TMEM97 (transmembrane protein 97)
- POLE2 (DNA polymerase epsilon 2, accessory subunit)
- EPHA3 (EPH receptor A3)
- S100A8 (S100 calcium binding protein A8)
- RRM2 (ribonucleotide reductase regulatory subunit M2)
- CDC25A (cell division cycle 25A)
- CDC6 (cell division cycle 6)
